Gene list: HD-specific Set Of Genes (Cluster 11) PMID28499347
Species: Mus musculus
Database: Enrichr library HDSigDB Mouse 2021
Study: PMID:28499347
Set type: gene signatures collected for Huntington's disease research
Resource: https://www.hdinhd.org/

Genes (21):
- Abcc1 (ATP-binding cassette, sub-family C member 1)
- Abcg4 (ATP binding cassette subfamily G member 4)
- App (amyloid beta precursor protein)
- Asns (asparagine synthetase)
- Bag3 (BCL2-associated athanogene 3)
- Caskin2 (CASK-interacting protein 2)
- Dsp (desmoplakin)
- Enox1 (ecto-NOX disulfide-thiol exchanger 1)
- Glis2 (GLIS family zinc finger 2)
- Hr (Hr, lysine demethylase and nuclear receptor corepressor)
- Igsf3 (immunoglobulin superfamily, member 3)
- Il17rc (interleukin 17 receptor C)
- Lipc (lipase C, hepatic type)
- Myo19 (myosin XIX)
- Pcdh9 (protocadherin 9)
- Pde2a (phosphodiesterase 2A, cGMP-stimulated)
- Podxl (podocalyxin-like)
- Rubcn (RUN domain and cysteine-rich domain containing, Beclin 1-interacting protein)
- Slco3a1 (solute carrier organic anion transporter family, member 3a1)
- Tulp4 (TUB like protein 4)
- Zmiz2 (zinc finger, MIZ-type containing 2)
